Set: CPC014 VCAP 6H-hy-10966-10.0
Species: Homo sapiens
Database: Enrichr library LINCS L1000 Chem Pert
Set type: genes differentially expressed after treatment with a drug or compound
Resource: https://clue.io/

Up-regulated or higher (16):
ACSL1 AP1S1 PTPN21 P2RY2 PIN1P1 ZNF821 EI24 NOTCH1 PIGF CBFA2T2 ITPR1 LHCGR DYRK2 AKR1C3 SRCAP ATP8B2

Down-regulated or lower (20):
FUBP1, ACAP1, PDE4DIP, BLOC1S1, CHML, GNG11, P2RY13, ATF7IP, CRYGB, GATA3, EIF4A1, CCNC, AP3D1, TIMM9, CDK1, CRYGC, EIF3M, SMNDC1, DNAJC4, ZNF451
